Wt Pik3Ca2X Basal Profile GSE99659 1
Mus musculus, Enrichr library RNAseq Automatic GEO Signatures Mouse

Study: GSE99659
Set type: genes differentially expressed between conditions of a GEO RNA-seq study

Up-regulated or higher (250):
Tdh, Nadk, Bspry, Prpf31, Acsl1, Gm9696, Zbtb7c, Irx4, Gpt, Engase, Scd2, Ide, Plekhh3, Notch3, Stard7, Pgd, Gltp, Nat8l, B3gnt8, Vhl, Pycard, Hspa12a, Pcyox1, Ace2, Fam53b,
Npl, Neurl1b, Vps36, L3mbtl2, Mfsd2a, Tmem41a, Cpt2, Fabp5, Nol10, Lrrc1, Fyco1, Zfp750, Lgalsl, Kctd15, Usp46, Lrrc4, Tmt1a3, Dnajc3, Ccdc25, Zfp395, Gsdmc, Jade1, Gldc, Sdr16c6, Tdrd1,
Ankrd26, Nif3l1, Zfp185, Sema4c, Slc61a1, Slc25a15, Agpat3, Serpinb3c, Hr, Ptgs1, Cmah, Fzd6, Adh6b, Them5, Tjp3, Hsph1, Krt1, Tmem154, Fads2b, Lgr4, Dhcr7, Pls1, Shkbp1, Gmppb, Sema4d,
Atmin, Nbeal2, Aacs, Rnf144b, Tsc22d1, Klhl23, Pdgfb, Pafah2, Cyb5b, Igfbp5, Tmt1a, Lss, Rxra, Ablim1, Sgpp1, Nectin4, Pcdh20, Elovl6, Ank, Pla2g2f, Coa5, Ctsc, Pla2g4f, Dhcr24, Slc26a2,
Dhx29, Fut2, Mycl, Barx2, Polr3g, Dsg1b, Egr1, Gpt2, Arhgef19, Ammecr1, Prkaa2, Acad9, Ccer2, Dgat2, Bdh1, Camsap3, Dok4, Metrnl, Net1, Sack1f, Ell2, Efna3, Gadl1, Miga2, Paqr5,
Fem1a, Fzd10, Arrdc3, Cebpa, Aph1b, Cyp4f39, Esrp2, Serpinb12, Plcd1, Slc16a14, Camkk1, Arl4c, Ttc13, Cd101, Aldh3b2, G6pdx, Jade2, Sec14l2, Dolpp1, Endou, Ampd3, Klf3, Has3, Man2a1, Oas1f,
Pik3r3, Grhl3, Capns2, Gmcl1, Vma22, Bnc1, Il34, Rcor2, Pik3r1, Dipk1a, Krt6b, Alox12, Krt10, Sbk1, Tle1, Septin5, Kif26a, Pou3f1, Elovl4, Kcnq4, Nrarp, Pten, Adh1, Pgp, Tlcd3a,
Sack1c, H1f0, Serpinb3b, Igfbp3, Acer1, Shh, Sphk1, Csta1, Tmprss4, Sort1, Ssx2ip, Ttc22, Aldh4a1, Wnk4, Il20rb, Efnb1, Tmem79, Dlx3, Insig1, Galnt6, Mideas, Dsc1, Slc16a6, Zfp385a, Ogfod1,
Sigmar1, Psmd5, Snn, Sptbn2, Golga7b, Scd1, Mpp7, Stard4, Eef2k, Slc27a4, Zmat3, Psd4, Calm3, Aox4, Cyp2b10, Chfr, Tgm3, Ephb6, Glce, H2ax, Arhgap24, Mlec, Tmem69, P4ha2, Fam234b,
Plau, H1f2, Mafb, Prom2, Egr3, Sack1a, Clca2, Stard5, Gas1, Glrx, Tmem50b, Dsg1a, Slc25a16, Lmx1b, Kpna2, Slc43a2, Ankrd35, Uck2, Tmem45a, Scarb2, Sult2b1, Sh2d4a, Smtnl2, Ddit4, Cndp2

Down-regulated or lower (250):
Rtn4, Hspa1b, Lmo4, Sbno2, Kctd12, Adrb2, Atp12a, Bsdc1, Traf3ip2, Oser1, Sgms2, Gabarapl1, Tm4sf1, Ier3, Hivep2, Cfl2, Irf5, Nrg1, Myl9, Hspb1, Baz1a, Zfp874b, Actg1, Rassf9, Sema3c,
Ovol1, St3gal2, Zyx, Htr1b, Tpbg, Crebrf, Zbtb2, Cnst, Dusp10, Schip1, Tbc1d1, Card10, Bmpr1b, Tnfrsf12a, Pxdc1, Cited2, Smad4, Rab32, Hs3st1, Tjp2, Ch25h, Igf2bp2, Rnf19a, Cwh43, Cnn2,
Ptger4, Epha2, Serpinb2, Itgb6, Rcan1, Ets1, Lima1, Pwwp3b, Tcp11l2, Dhx32, Prnp, Tgif1, Anxa3, C1s1, Myo1e, Trip10, Rab7b, Slc15a4, Acta2, Abcg2, Icam1, Osbpl3, Hspa1a, Serpinb8, Nudt11,
Irs2, Plaur, Rras, Bcl6, Tmcc3, Zswim4, Suco, Klf11, Rela, Ppp1r12b, Filip1l, Cdcp1, Kcnk5, Sox9, Prkcg, Tgfb1i1, Errfi1, Serpinb6b, Cav1, Rassf1, Palld, Esyt2, Clic4, Jak2, Zdbf2,
Gadd45b, Cxcl16, Stx3, Man1a, Nectin2, Ano6, Hivep3, Abtb2, Tnfrsf4, Myadm, Cnn3, F2rl1, Stx11, Tpm2, Dlc1, Arid5a, Gm6548, Ptgs2, Maff, Ctps1, Grpel2, Flvcr1, Ier5, Map7d1, Phldb2,
Map2k3, Trim16, Gm13456, Stambpl1, Sprr2k, Relb, Ube2h, Macc1, Mepce, Arc, Cldn1, Lamc2, Itga5, Slco4a1, Wwtr1, Hapstr1, Ccdc71l, Tsc22d2, Dennd2c, Sgms1, Zfp57, Plekho2, Flrt2, Sertad1, F3,
Cnksr3, Irf6, Aloxe3, Slc12a2, Ubash3b, Fhl2, Tnc, Slc4a7, Arhgap44, Rsrp1, Zrsr2-ps1, Klhl24, Pim1, Bach1, Arid5b, Gprc5a, Prkab2, Cry1, 4930523C07Rik, Pawr, Ngf, Met, Krtap3-2, Tead4, Smtn,
Lag3, Adgre5, Foxp1, Irf2, Gm5869, Ifi202b, Stk40, Mxi1, Itgb1, Slc2a5, Eif5, Cdc42ep3, Pik3cb, Cast, Abl2, Pls3, Lrrfip1, Cald1, Fst, Trp53bp2, Itga2, Strn3, Rad52, Elf1, Ifnar2,
Slc30a1, Srf, Ccdc80, Cldn4, Sat1, Alpk1, Capn2, Fbxo30, Tpm1, Lmo7, Picalm, Frmd4b, Tacstd2, Kansl1l, Mill1, Fas, Cpne1, Phf13, Creb5, Tagln, Klf7, Lims1, Galnt3, Nub1, Clec2d,
Fblim1, Map3k20, Map3k8, Inhba, Stat3, Pnrc1, Scmh1, Pip5k1a, Hbp1, Csrp1, Ppp4r2, Atp10a, Vasn, Slc38a2, C2, Zbtb21, Cdh13, Itpr2, Vcl, Trim47, Spag9, Wdr1, Timp3, Tgfbr2, Fhl3
